Organism: Homo sapiens
Source: Harmonizome dataset Tahoe Therapeutics Tahoe 100M Perturbation Atlas
Set type: drug perturbation
Association: gene-drug perturbation associations by differential expression of gene following drug perturbation
Measurement: gene expression by RNA-seq

Increased expression (100):
PCLO, FNDC3B, PTPRN2, SAMD4A, STAT1, FGD4, VCL, MAML2, XPO1, AGAP1, PCCA, EXT1, SCNN1A, NDRG1, GPHN, MGAT5, PTMA, EZR, PHACTR2, ANO10, FAM107B, ABTB2, OGA, LPP, SULF2,
SS18L1, TIMP2, TUFT1, DNM2, SNTB1, TRPS1, PARP14, HIVEP2, PPP1R15A, MEF2A, STC2, DOCK6, RUNX1, SEPTIN9, ZMYND8, RNF213, RAD51B, HKDC1, BACE2, TNFRSF21, SDC4, SBF2, PARVA, ZSWIM6, RIGI,
INTS6, ABL2, ZBTB20, NEO1, ELF2, UPP1, EPB41L5, PCSK5, SPTAN1, SLC2A3, STAT3, GALNT10, CEMIP2, FHIT, TRIO, EIF2AK2, PLSCR1, TPD52L1, RALGAPA2, SP100, CAPN5, PTK2, PPARD, ADM, NABP1,
HUWE1, CTNNA2, MYO1E, CADPS2, ESYT2, FSD1L, EEPD1, MYH9, NOS1AP, ZC3HAV1, SH3PXD2A, RALY, MBOAT2, USP53, DENND4C, MBNL2, RND3, HSPA9, ARL15, RAD54L2, LIMS1, TEAD1, CDK13, MX2, MACC1

Decreased expression (100):
DCBLD2, FTL, PABPC1, GAPDH, YWHAZ, RAD21, ARL6IP1, FTH1, PERP, PPDPF, CTNNB1, KRT18, TMEM123, TMSB10, KRT8, SNX9, MKI67, CCND1, ZNRF3, EPCAM, LOC112694756, ZNF292, SEMA3B, TPX2, STT3B,
GNAS, MATR3, TOP2A, B4GALT5, GARS1, S100A6, MED13L, USP3, H1-0, UBE2E2, CDC42BPA, CAPZA2, RPL12, EIF4G2, SEPTIN7, AHNAK, RPS6, FAT1, YWHAB, SPTBN1, BRAF, RPLP1, CALM1, GSTP1, NFAT5,
RAB1A, ARID4B, UBE2V1, ANKRD28, NKD1, EIF1, UBC, HSPA5, RPL23, EIF3H, CALM2, RPLP0, FXR1, SOX9, TAX1BP1, IER3, TAF7, RBM27, TRA2A, PTPN12, PTBP3, NPEPPS, CST3, UBE2C, KIF5B,
COG5, ZFAND6, MKLN1, ZC3H15, POTEF, MAP1LC3B, OLA1, RPL19, FNBP1L, RNF145, RPS5, RPL32, TMSB4X, MSI2, UBE2E1, CSE1L, CPEB4, SLC25A36, CDCP1, DEK, CBX3, ACTG1, S100A10, SCD, ZNF207

Gene list: Selinexor _SW1417
Selinexor perturbation in SW1417 cell line (Tahoe Therapeutics)
